Set: LJP005 HS578T 24H-geldanamycin-3.33
Species: Homo sapiens
Database: Enrichr library LINCS L1000 Chem Pert
Set type: genes differentially expressed after treatment with a drug or compound
Resource: https://clue.io/

Up-regulated or higher (85):
ABCC4, ACSL3, ACSM3, ADAM10, ADI1, ARAP2, AURKA, AZU1, BAG3, BCHE, BID, C1orf115, CALM3, CCNB2, CCNG1, CCNG2, CD177, COL4A5, COL4A6, CRISP3, CXCL13, DNAJB1, ELANE, FAM13A, FGG,
FOLR1, FTH1, FXR1, GFRA1, GNAL, GPC3, GPX3, HSD17B11, HSPA1A, HSPA4L, HSPA6, HSPA8, HSPD1, HSPH1, IDH2, IGFBP5, IGSF3, ITPR1, JMJD6, JUP, KDM3A, KDM5B, KIF20A, MEF2C, MLLT11,
NCAM1, NDRG1, NME4, P4HA1, P4HA2, PAK4, PCBD1, PIGB, PIK3R3, PLOD1, PLOD2, PRAME, PRG2, PTOV1, RARRES1, RORA, RPL28, S100A8, S100A9, SCUBE2, SLC2A3, SLC6A14, SPARCL1, SPATS2, STK26,
SULT1A1, SULT1A2, SYNGR3, TMEM45A, TNNC1, TOP2A, TSPYL5, YKT6, YPEL5, ZNF292

Down-regulated or lower (118):
- ATP1B1 (ATPase Na+/K+ transporting subunit beta 1)
- ALDH1A3 (aldehyde dehydrogenase 1 family member A3)
- UNG (uracil DNA glycosylase)
- REG1A (regenerating family member 1 alpha)
- COL10A1 (collagen type X alpha 1 chain)
- RAPGEF5 (Rap guanine nucleotide exchange factor 5)
- POLE2 (DNA polymerase epsilon 2, accessory subunit)
- SULF1 (sulfatase 1)
- STX1A (syntaxin 1A)
- YWHAE (tyrosine 3-monooxygenase/tryptophan 5-monooxygenase activation protein epsilon)
- ID1 (inhibitor of DNA binding 1)
- ID4 (inhibitor of DNA binding 4)
- SERPINE2 (serpin family E member 2)
- CAVIN3 (caveolae associated protein 3)
- FHL2 (four and a half LIM domains 2)
- ARHGEF2 (Rho/Rac guanine nucleotide exchange factor 2)
- MMP7 (matrix metallopeptidase 7)
- PHLDA1 (pleckstrin homology like domain family A member 1)
- SLC25A13 (solute carrier family 25 member 13)
- ADO (2-aminoethanethiol dioxygenase)
- COL9A3 (collagen type IX alpha 3 chain)
- PCSK1 (proprotein convertase subtilisin/kexin type 1)
- CCN2 (cellular communication network factor 2)
- FGFR3 (fibroblast growth factor receptor 3)
- ITGBL1 (integrin subunit beta like 1)
- TJP2 (tight junction protein 2)
- GSTT1 (glutathione S-transferase theta 1)
- EREG (epiregulin)
- MYC (MYC proto-oncogene, bHLH transcription factor)
- INHBA (inhibin subunit beta A)
- THBS1 (thrombospondin 1)
- PHGDH (phosphoglycerate dehydrogenase)
- ZDHHC6 (zDHHC palmitoyltransferase 6)
- IER3 (immediate early response 3)
- SNAI2 (snail family transcriptional repressor 2)
- MTHFD2 (methylenetetrahydrofolate dehydrogenase (NADP+ dependent) 2, methenyltetrahydrofolate cyclohydrolase)
- COL14A1 (collagen type XIV alpha 1 chain)
- EIF5A (eukaryotic translation initiation factor 5A)
- C2CD5 (C2 calcium dependent domain containing 5)
- ID2 (inhibitor of DNA binding 2)
- AXL (AXL receptor tyrosine kinase)
- COMP (cartilage oligomeric matrix protein)
- PLAU (plasminogen activator, urokinase)
- GREM1 (gremlin 1, DAN family BMP antagonist)
- AEBP1 (AE binding protein 1)
- RRS1 (regulator of ribosome synthesis 1)
- ATG3 (autophagy related 3)
- PRSS3 (serine protease 3)
- KLF4 (KLF transcription factor 4)
- FOSL1 (FOS like 1, AP-1 transcription factor subunit)
- TLR4 (toll like receptor 4)
- TIPARP (TCDD inducible poly(ADP-ribose) polymerase)
- TUBB2A (tubulin beta 2A class IIa)
- MMP19 (matrix metallopeptidase 19)
- SPHK1 (sphingosine kinase 1)
- COL11A1 (collagen type XI alpha 1 chain)
- SLC35G2 (solute carrier family 35 member G2)
- ID3 (inhibitor of DNA binding 3)
- ALOX5 (arachidonate 5-lipoxygenase)
- NFATC1 (nuclear factor of activated T cells 1)
- GATA6 (GATA binding protein 6)
- E2F2 (E2F transcription factor 2)
- GPX2 (glutathione peroxidase 2)
- FABP5 (fatty acid binding protein 5)
- L1TD1 (LINE1 type transposase domain containing 1)
- AREG (amphiregulin)
- TNFRSF12A (TNF receptor superfamily member 12A)
- ARHGEF40 (Rho guanine nucleotide exchange factor 40)
- SMAD7 (SMAD family member 7)
- PDGFRA (platelet derived growth factor receptor alpha)
- PHLDA2 (pleckstrin homology like domain family A member 2)
- KLF6 (KLF transcription factor 6)
- GEM (GTP binding protein overexpressed in skeletal muscle)
- RAB31 (RAB31, member RAS oncogene family)
- DACT1 (dishevelled binding antagonist of beta catenin 1)
- THBD (thrombomodulin)
- OLFM4 (olfactomedin 4)
- BHLHE41 (basic helix-loop-helix family member e41)
- MFHAS1 (multifunctional ROCO family signaling regulator 1)
- MCL1 (MCL1 apoptosis regulator, BCL2 family member)
- IGFBP7 (insulin like growth factor binding protein 7)
- ADIRF (adipogenesis regulatory factor)
- SATB2 (SATB homeobox 2)
- FRZB (frizzled related protein)
- LMCD1 (LIM and cysteine rich domains 1)
- CDH11 (cadherin 11)
- MYO10 (myosin X)
- SLC20A1 (solute carrier family 20 member 1)
- CCND1 (cyclin D1)
- JUN (Jun proto-oncogene, AP-1 transcription factor subunit)
- ASNS (asparagine synthetase (glutamine-hydrolyzing))
- SEL1L3 (SEL1L family member 3)
- PDGFA (platelet derived growth factor subunit A)
- PNP (purine nucleoside phosphorylase)
- PMEPA1 (prostate transmembrane protein, androgen induced 1)
- EGR3 (early growth response 3)
- F2RL1 (F2R like trypsin receptor 1)
- SCG3 (secretogranin III)
- VCAN (versican)
- SERPINB5 (serpin family B member 5)
- LSM7 (LSM7 homolog, U6 small nuclear RNA and mRNA degradation associated)
- AMIGO2 (adhesion molecule with Ig like domain 2)
- FERMT1 (FERM domain containing kindlin 1)
- CCNE2 (cyclin E2)
- DSP (desmoplakin)
- SDC4 (syndecan 4)
- SOX9 (SRY-box transcription factor 9)
- PTGIS (prostaglandin I2 synthase)
- UPP1 (uridine phosphorylase 1)
- CXCL14 (C-X-C motif chemokine ligand 14)
- BGN (biglycan)
- S100A2 (S100 calcium binding protein A2)
- CCN1 (cellular communication network factor 1)
- DLX2 (distal-less homeobox 2)
- ENOSF1 (enolase superfamily member 1)
- CSNK1A1 (casein kinase 1 alpha 1)
- SERPINE1 (serpin family E member 1)
- S100A11 (S100 calcium binding protein A11)
